Organism: Homo sapiens
Source: Enrichr library LINCS L1000 Chem Pert
Set type: genes differentially expressed after treatment with a drug or compound
Resource: https://clue.io/

Up-regulated or higher (15):
SYK, CLDND1, ANGPT2, CERS4, P4HTM, ZNF132, KRT31, HEXB, ARHGEF3, EIF4E2, IFT81, NOP14-AS1, CNPPD1, APOOL, CA12

Down-regulated or lower (46):
AGXT, DENR, CD7, GTF2A1, ADAR, EHMT1, APAF1, CIC, CD47, HROB, MYL9, GPATCH3, ATP5MJ, H2AZ2, BTN3A1, ASB1, COL5A1, PROS1, GPR25, CCL5, RPP38, CASP10, CLPP, RPN1, AFF1,
ARHGDIB, AP3S2, CD84, BAD, ATXN1, CEP104, CRIM1, DAXX, ANKRD27, GFAP, ITGB5, HGF, AP1S1, ELMO1, DKK3, OXCT1, PRUNE1, DICER1, CNIH1, ATP2B1, EGFR

Set: CPC006 HT29 6H-4-demethoxydaunorubicin hydrochloride (65)-0.08
